# CPC006 CL34 6H-valdecoxib-177.6

Organism: Homo sapiens
Source: Enrichr library LINCS L1000 Chem Pert
Set type: genes differentially expressed after treatment with a drug or compound
Resource: https://clue.io/

Up-regulated or higher (94):
- ABCC2 (ATP binding cassette subfamily C member 2)
- ABCD3 (ATP binding cassette subfamily D member 3)
- ACO1 (aconitase 1)
- ACSF2 (acyl-CoA synthetase family member 2)
- ADAM10 (ADAM metallopeptidase domain 10)
- ADCY2 (adenylate cyclase 2)
- ADD1 (adducin 1)
- ADH5 (alcohol dehydrogenase 5 (class III), chi polypeptide)
- AK2 (adenylate kinase 2)
- AKAP13 (A-kinase anchoring protein 13)
- ALMS1 (ALMS1 centrosome and basal body associated protein)
- AMZ2 (archaelysin family metallopeptidase 2)
- ANXA2P1 (annexin A2 pseudogene 1)
- ANXA2P2 (annexin A2 pseudogene 2)
- APEH (acylaminoacyl-peptide hydrolase)
- APMAP (adipocyte plasma membrane associated protein)
- ARL2BP (ARF like GTPase 2 binding protein)
- ARPC4 (actin related protein 2/3 complex subunit 4)
- ASPN (asporin)
- ASRGL1 (asparaginase and isoaspartyl peptidase 1)
- ATAD2 (ATPase family AAA domain containing 2)
- BAZ2A (bromodomain adjacent to zinc finger domain 2A)
- BCR (BCR activator of RhoGEF and GTPase)
- BLK (BLK proto-oncogene, Src family tyrosine kinase)
- BMP1 (bone morphogenetic protein 1)
- BTNL2 (butyrophilin like 2)
- C11ORF48
- C2CD5 (C2 calcium dependent domain containing 5)
- C5 (complement C5)
- CASP10 (caspase 10)
- CBLL1 (Cbl proto-oncogene like 1)
- CCL18 (C-C motif chemokine ligand 18)
- CCL25 (C-C motif chemokine ligand 25)
- CCPG1 (cell cycle progression 1)
- CD33 (CD33 molecule)
- CD40 (CD40 molecule)
- CD69 (CD69 molecule)
- CD84 (CD84 molecule)
- CDC14B (cell division cycle 14B)
- CDHR1 (cadherin related family member 1)
- CENPN (centromere protein N)
- CEP76 (centrosomal protein 76)
- CLDN7 (claudin 7)
- CRB1 (crumbs cell polarity complex component 1)
- CUL9 (cullin 9)
- DCAF10 (DDB1 and CUL4 associated factor 10)
- DDR2 (discoidin domain receptor tyrosine kinase 2)
- DDX19A (DEAD-box helicase 19A)
- DGKI (diacylglycerol kinase iota)
- DHRS7 (dehydrogenase/reductase 7)
- DNAH9 (dynein axonemal heavy chain 9)
- DNAJC9 (DnaJ heat shock protein family (Hsp40) member C9)
- DOP1A (DOP1 leucine zipper like protein A)
- DUSP6 (dual specificity phosphatase 6)
- EIF4E (eukaryotic translation initiation factor 4E)
- EOLA1 (endothelium and lymphocyte associated ASCH domain 1)
- EPOR (erythropoietin receptor)
- FDPS (farnesyl diphosphate synthase)
- GJB3 (gap junction protein beta 3)
- GNAI3 (G protein subunit alpha i3)
- GRID2 (glutamate ionotropic receptor delta type subunit 2)
- GULP1 (GULP PTB domain containing engulfment adaptor 1)
- H3C11 (H3 clustered histone 11)
- HDGFL3 (HDGF like 3)
- HMGA2 (high mobility group AT-hook 2)
- IGFBP1 (insulin like growth factor binding protein 1)
- IGFBP2 (insulin like growth factor binding protein 2)
- IL27RA (interleukin 27 receptor subunit alpha)
- INF2 (inverted formin 2)
- ITGA8 (integrin subunit alpha 8)
- KIAA0753 (KIAA0753)
- MNAT1 (MNAT1 component of CDK activating kinase)
- MVB12B (multivesicular body subunit 12B)
- NOP14-AS1 (NOP14 antisense RNA 1)
- OXA1L (OXA1L mitochondrial inner membrane insertase)
- PDIA6 (protein disulfide isomerase family A member 6)
- PPFIBP2 (PPFIB scaffold protein 2)
- PPP2R2D (protein phosphatase 2 regulatory subunit Bdelta)
- SLC27A3 (solute carrier family 27 member 3)
- SNAP25 (synaptosome associated protein 25)
- SNCA (synuclein alpha)
- SORBS3 (sorbin and SH3 domain containing 3)
- TMEM230 (transmembrane protein 230)
- TRIM13 (tripartite motif containing 13)
- ZNF783 (zinc finger protein 783)
- ZNF79 (zinc finger protein 79)
- ZNF821 (zinc finger protein 821)
- ZNF83 (zinc finger protein 83)
- ZNHIT2 (zinc finger HIT-type containing 2)
- ZNHIT6 (zinc finger HIT-type containing 6)
- ZSCAN2 (zinc finger and SCAN domain containing 2)
- ZSCAN5A (zinc finger and SCAN domain containing 5A)
- ZSWIM1 (zinc finger SWIM-type containing 1)
- ZWILCH (zwilch kinetochore protein)

Down-regulated or lower (86):
AASS, ATG9A, BPESC1, MLEC, ZNF10, FXYD7, HS6ST1, TSPAN6, WNT7A, NR2E3, SCP2, HAVCR1, ABCF1, ACAA2, NGRN, RADX, DRP2, CAPG, BMAL1, CAD, LMX1B, CPOX, CNOT4, XK, C8A,
KRIT1, HLTF, APOA1, HNRNPH2, EDA2R, HSPG2, LPGAT1, BICD2, RPA1, CPSF4, CAPZA2, NPAT, AP1M2, EED, BMP7, CREB3L1, DNASE1L1, NOTCH1, EXT1, DDX5, SOX11, SPDL1, ARMH3, DEPDC5, CPNE6,
ADRA1A, IL16, ATP6V0C, TMCO1, PPWD1, BBS4, RREB1, LILRB3, RAI14, CCHCR1, NPEPL1, GPR3, DNAI2, DAP, ID4, HEBP1, ASB4, MAGOHB, REEP4, WSB2, CRISP3, ENDOU, CBX8, CTNNBIP1, PRPF18,
CDH2, ASXL2, PSMD10, KLHL20, NPLOC4, DTNA, PHKA1, LOC440434, PKLR, CYB561, PRC1
